Organism: Homo sapiens
Source: Harmonizome dataset LINCS L1000 CMAP CRISPR Knockout Consensus Signatures
Set type: gene perturbation
Association: gene-gene associations by differential expression of gene A following perturbation of gene B
Measurement: gene expression by L1000 assay

Increased expression (249):
SFRP4, TIMM22, RGS4, DKK1, IFI6, HTRA1, NT5E, LCN2, CTSD, PROM1, H2BC5, MT1X, MFAP3L, PTK2B, CALB1, H1-2, BAMBI, TNNT1, WDR7, GADD45A, HSPA1A, S100A8, IER5, H2AC6, THBS1,
DIPK1A, GAS1, PITX3, PDGFRA, CRISP3, NOTCH1, DACT1, MT1HL1, SPINK1, METRN, INHBA, HS2ST1, MT1H, APOD, MT1E, PAPSS2, MBD2, RRAGD, SNAI2, SLPI, CHST15, MT1F, EFHD1, CXCL12, SCGB2A1,
FST, BGN, IPO13, ATP8B1, CYP1B1, ISG15, BASP1, ADO, CRYAB, NUDT9, GABRP, VTCN1, KRT23, DPEP1, MT1G, LAMP5, ADD3, ENC1, STK38, BTG1, AREG, FTH1, DCN, SCPEP1, SCGB2A2,
ACTA2, GATA6, EHD1, BLNK, KLF2, RTN3, TSLIG3A, CDKN1A, OAT, GAS6, NID2, ECM1, AOC1, NEAT1, RPS27L, SLC2A10, PDCD4, CAST, QPRT, FSCN1, H2BC12, ALCAM, SH3YL1, ANXA1, CLIC3,
TCN1, EPCAM, PABPC4, UBE2L6, PELI1, ZNF91, AZU1, SCG5, EFEMP1, IGLL1, SMURF2, TMT1A, PLAAT3, NPIPB3, SLC35D1, S100P, GSTM3, MYB, NR2F1, SGCE, MFAP5, CHIC2, CLDN3, ZFPM2, VAV3,
OSBPL1A, FOXD1, RAP1GAP2, ARMCX1, SRPX, ZIC1, CRABP2, GOLGA8A, DDAH1, ZNF423, AMIGO2, COL10A1, IFIT3, CCN2, TSPO, CDH11, PRSS3, RCAN1, PPP3R1, KLK10, SERPINB5, VNN1, ADIRF, CXCL3, PBLD,
RRS1, S100A9, ZNF652, PEG3, RTN2, TAGLN, EDN1, MUC5AC, DIO1, TRAPPC6A, VPREB1, KRT19, AMOTL2, MICB, ICAM2, ERG, CEMIP, PPIF, FBP1, UMOD, COPG1, BBX, MAL, GOLGA8H, CLTB,
RRAGC, BAX, G0S2, CLIP2, ECM2, PLAAT4, VEGFC, ARL4C, ZNF329, HOMER3, ZMAT3, IFIT1, NUTF2, C7, STC2, PLEKHM1, GALNT1, RALA, E2F2, WASL, POU2AF1, CUTA, CRABP1, PLK2, CTNND1,
SP100, GUCY2C, F2RL1, ZNF264, NFATC3, PBX3, MKNK2, RHOBTB1, ZNF706, SLC36A1, DEPTOR, STS, SLC12A1, H2BC9, CLEC11A, SLC16A2, CAPN1, CYTH1, AKR1B1, RFTN1, CYP27B1, EBNA1BP2, USP25, MRC2, DNAJB1,
NCF1C, LAMB1, HERPUD1, ZNF271P, MZB1, NRCAM, TWIST1, PHF1, SLC38A1, ARHGEF2, IRS1, SCAND1, TXNL1, MAP1LC3B, XYLT1, CRELD2, RIPK2, MICAL2, EIF3F, SIGLEC15, SLC31A2, TOB1, CASP2, RAP2A

Decreased expression (248):
ENPP2, A2M, TNC, WFDC2, TGFBI, SNRPB, COPS7A, ENO2, GRIA2, SELENOP, CXCL10, CXCL13, SERPINF1, TGM2, FIS1, TNFSF10, COL15A1, ERBB3, GZMA, CD2, C1QA, SNX10, CNPY3, PDHX, C1S,
PRDX2, CD99, IFI16, RAB38, RHOA, HLA-DPA1, GPC3, SPINK5, SCGB1A1, PHB2, RETREG1, LAPTM4B, COL4A5, CXCL9, YBX3, IL2RB, SRSF1, PRAME, ANKS1B, RBM3, SLC6A8, CHN1, SHTN1, LY6D, FOXF1,
SPON1, TOP2A, PRF1, SPARCL1, CST3, SOX11, COL6A2, MOCOS, HSPB1, FABP6, PSMD10, MLF2, BTBD3, APOC2, YME1L1, CCND1, GZMK, SPRR1B, KCNK3, SUB1, KRT1, BCHE, OLFM1, MARCHF1, ACTB,
RAD23B, GANAB, TXNL4B, MS4A6A, FCER1A, MAN2A1, PMF1, HLA-DRA, TSC22D1, GIMAP5, CADM1, HBB, CLEC2B, CD40, VPS72, AIM2, LAMA4, NRN1, IL13RA2, EGLN3, COL18A1, CPVL, GIMAP4, NIBAN1, LGALS13,
CCR7, FBXL5, PGGHG, ACP3, INPP5A, RNASE6, NPTX2, IRF8, SERPING1, CD8A, GPX3, GSTA4, C3, SEPTIN10, P2RY14, MREG, HSPB8, TIA1, MNDA, TAGLN2, CACNB2, CD163, TP63, SEMA4D, COL4A2,
IDO1, EPAS1, FGFR1, C1R, KIF20A, HMGCS1, NTS, EPS8, SERPINB9, MET, SELL, MCF2L, TPI1, SRP9, PRMT1, ADAMDEC1, COPA, PCSK1, AXL, PLP2, BCLAF1, GNG10, PRKCB, C1QB, PAFAH1B1,
APOC1, PGD, RNF130, TIMELESS, KRT13, ADGRG2, MAP3K7CL, RBPMS, ENTPD1, TMX1, P4HB, CSF1R, PRL, GNAO1, TYRP1, MAGEA4, COL1A2, PBX1, CAPZB, CAV1, CLDND1, SORD, IL32, NELL2, ACACA,
RHOB, PMP22, AKAP7, NNT, MOXD1, SPON2, ST13, FASN, GSTT1, PRC1, SERPINB4, F13A1, GZMB, SLC47A1, TMEM176B, PEA15, CTSH, LIG1, RHOH, PMM2, CH25H, BEX3, TLR2, ME2, NR4A1,
MYBL2, PHC1, CD34, GYG2, TNS1, VWF, SRSF7, FABP7, COL4A6, PLTP, TIMM17B, TMEM45A, ABCB4, SERPINB3, PLCB1, KANK2, TRAF1, AKR1B10, PSMD3, NMT2, CA9, CAPNS1, SIAH2, HPGD, HOMER2,
KCNJ2, TSPAN6, NEK7, SCARB1, SRP72, CD164, RLN1, PEX19, LAMP2, ZNF266, CCR2, LAG3, TCIM, MKNK1, CALML5, PGC, RAPSN, UTRN, MAPK1, NFE2L3, EZH2, HACD3, CTSC

Set: CYP2E1
cytochrome P450, family 2, subfamily E, polypeptide 1. This gene encodes a member of the cytochrome P450 superfamily of enzymes. The cytochrome P450 proteins are monooxygenases which catalyze many reactions involved in drug metabolism and synthesis of cholesterol, steroids and other lipids. This protein localizes to the endoplasmic reticulum and is induced by ethanol, the diabetic state, and starvation. The enzyme metabolizes both endogenous substrates, such as ethanol, acetone, and acetal, as well as exogenous substrates including benzene, carbon tetrachloride, ethylene glycol, and nitrosamines which are premutagens found in cigarette smoke. Due to its many substrates, this enzyme may be involved in such varied processes as gluconeogenesis, hepatic cirrhosis, diabetes, and cancer. [provided by RefSeq, Jul 2008] (NCBI Entrez Gene Database, 1571)
Link: https://ncbi.nlm.nih.gov/gene/1571
